# Require Stress-Levels Acetate Optimal GSE79600 1

Organism: Mus musculus
Source: Enrichr library RNAseq Automatic GEO Signatures Mouse
Set type: genes differentially expressed between conditions of a GEO RNA-seq study

Up-regulated or higher (250):
Gpr55, Gstt1, Gls2, Ajm1, Rfc5, Lrrc75a, Il12rb2, Nup62, Exo1, Gcat, Stac2, Ctdspl, Kpna2, H3c3, Galm, Siva1, Rfc3, Uhrf1, Gins1, Chek1, Ly6c2, Scart2, Spata24, Tbkbp1, Fndc4,
H2az1, Ift43, Sdf2l1, St6galnac6, Ptgr1, Hells, Chaf1a, Pmm1, Il18rap, Tipin, Fen1, Suv39h2, Gstm4, Orc6, Snrpd1, Rcc1, Pmf1, Ndrg4, Syngr1, Tyms, Ppfia3, Cd93, H3c1, Gemin6, Cenpk,
Evpl, Il12rb1, 1500009L16Rik, Atp5if1, Mt3, Nelfe, Cks1b, Nfe2, Syce2, Tmem256, Gmnn, Mapk3, Cdc6, Myl10, Spats2, Palm, Slc17a7, Pld4, Dtl, Aunip, Lrr1, Dipk1b, Egfl7, Arl4d, Trim16,
Trpm1, Ckb, Axl, Grn, Pcbp4, Ccne2, Nrarp, Prxl2b, Ptpn3, Acot7, Tpm4, Zfp1008, Igsf8, Fgd2, Trip10, Bex3, Sema4c, Nup37, Hdhd3, Slc16a3, Hmgb3, Plxnb2, Tspan2, Rad51, Ppil1,
Misp3, Zfas1, Gm7324, Bcl2a1b, Smpdl3b, Hmga1, Pde4a, Dhfr, Kbtbd6, Vwa1, Lair1, Crat, Cdc25a, Mgst3, Mastl, H2bc11, Pclaf, Ly6a, Map3k8, Aldh5a1, Fgl2, Slbp, Nanos3, Gm12033, Padi2,
H2bc14, Med12l, Klri2, Psrc1, Fignl1, She, Capn5, Dctpp1, Napsa, Ier5l, Itga5, Fkbp1b, Pdcd1, Skp2, Ube2e3, Plch1, Endou, Myl6b, Ifi30, Cldnd1, Ptprj, Bik, Hat1, Alad, Irak1bp1,
Ly6c1, Mxra8, Poglut2, Bmp7, Selenoh, Rem2, Tmem205, Cks2, Rfc4, Mybl2, Prim2, Pianp, Cela1, Aldh2, Plxdc1, Rpa3, Ercc6l, Pilra, Fbxo2, Slc35f5, Dynlt2b, Rab11fip4, Bspry, Vash1, Mlkl,
Rcor2, Ppih, Fam111a, Unc119, Zfp239, Synj2, Ncapg, Tk1, Nyap1, Gtf2ird1, Trim46, Dscc1, Smyd1, Glis2, H2-DMb1, Wdr35, Adgrg5, Lgals1, Sumo3, Oip5, Bahcc1, Psmc3ip, Ppp1r1b, Plin2, Litaf,
Tmem141, Csrp1, Sall2, 2610318N02Rik, Niban2, Tnfrsf9, Nuf2, Syngr3, Ccdc136, Clic4, Smo, H1f0, Rrm1, Mcm7, Mnd1, Anxa2, Dut, Nphp1, Slc43a3, Hpse, E2f2, Pdcd1lg2, Crybg2, Cdc45, Nt5dc2,
Pak6, Ccne1, Sord, Smim33, Slamf7, B9d1, Hexim2, Fkbp2, Trip13, Cuedc2, Renbp, Myadm, Marcksl1, Wnt10b, Cenps, Nmral1, Pdgfb, Bcl2a1d, 2810025M15Rik, Pacsin3, Nenf, Ccnf, Tuba1b, Pltp, Pcna

Down-regulated or lower (249):
1700025G04Rik, 2210017I01Rik, A330017A19Rik, Aamp, Abca1, Abcg1, Abtb2, Abtb3, Adar, Add3, Ago1, Akap13, Aldh3b1, Angel1, Ankrd11, Ano6, Ap3m2, Apc, Arhgef12, Arhgef18, Arid4a, Asap1, Atg14, Atg2a, Atosa,
Bahd1, BC106179, Bcas3, Bcl9l, Bicra, Bicral, Birc3, Brpf3, Bsdc1, C1ql3, Card14, Card6, Cbln1, Ccdc97, Ccser2, Cd200, Cd55, Cdk12, Cep120, Chil5, Coq8a, Cpm, Cracr2a, Crebbp, Crebrf,
Cry2, Ctdsp2, Dgka, Dip2b, Dnajc27, Dnmbp, Dpp4, Dusp7, Dyrk2, Eeig1, Ehd1, Enc1, Ep300, Epc1, Epc2, Epcam, Esyt2, Etv6, Ezh1, Faah, Fbrs, Fbxo32, Fcgr3, Fgd3, Fhip1b,
Foxo4, Gab3, Gcc1, Gfpt1, Glg1, Gm11346, Gm17782, Golm2, Gp1ba, Gtf2i, Gtf2ird2, Gucy2e, Gvin5, Heatr5b, Heca, Helz, Hif1an, Hlcs, Hsd17b11, Icam2, Ids, Ighg1, Ighg3, Ighv6-6, Igkc,
Igkv1-110, Igkv9-120, Ina, Irs2, Itch, Itga4, Itga6, Itga9, Jade2, Kansl1, Kat6b, Kbtbd11, Kcnj14, Kdm3a, Kdm4b, Kdm7a, Kidins220, Kif21b, Klhl21, Klhl24, Klhl35, Kmt5b, L1cam, L3mbtl3, Lamc1,
Lef1, Limd2, Lrch3, Lrrn4, Lrrc47, Maml1, Man1a, Man2a1, Map3k5, Map6, Mettl4-ps1, Mtmr3, Mtr, Mvp, Myh9, Nckap5l, Ncor2, Nipa1, Nipal1, Nlk, Notch2, Nr1d2, Nrip1, Nsd3, Numa1,
Nvl, Otud1, Pacs1, Pam16l, Parp14, Pcnx1, Pde4d, Pde8a, Pecam1, Pik3r5, Plekhm1, Pnpla7, Polr2a, Pou2f2, Ppp1r12a, Ppp1r13b, Prdm11, Prdm2, Prf1, Prkd2, Prss12, Rab11fip1, Ranbp10, Rasa3, Rbl2,
Resf1, Rgmb, Ripor2, Rnf103, Rnf6, Rptor, Rundc3a, Samhd1, Scml4, Sec16a, Sfxn3, Sh3bp5, Shisa5, Sidt2, Slc28a2, Slc28a2b, Slc30a1, Slc43a2, Slc4a7, Slc7a8, Slco3a1, Smad4, Smap2, Smarca2, Smurf1,
Snrnp200, Sntb1, Sorl1, Sptan1, Ssh2, St6gal1, St8sia6, Stxbp3, Susd6, Synrg, Syt11, Syt6, Tacc1, Tbc1d30, Tbx2, Tcp11l2, Teddm2, Tent5c, Tgfbr3, Tmc6, Tmem106b, Tnfsf8, Tnik, Tnrc18, Tnrc6c,
Tob1, Trim14, Trim63, Trip11, Ttc17, Txlng, Ube4a, Ubn2, Ulk2, Usp24, Usp54, Vipr1, Vps11, Vps33a, Wdr45, Wnt10a, Zbtb10, Zbtb20, Zc3h12c, Zc3hav1, Zdhhc17, Zfp12, Zswim6, Zxdb

Study: GSE79600
